Organism: Homo sapiens
Source: Harmonizome dataset Tahoe Therapeutics Tahoe 100M Perturbation Atlas
Set type: drug perturbation
Association: gene-drug perturbation associations by differential expression of gene following drug perturbation
Measurement: gene expression by RNA-seq

Increased expression (100):
HSP90AB1, HSP90AA1, FTH1, SFTPA2, VCL, ZFP36, KCNMA1, FNDC3B, HIVEP2, MYH9, MT2A, SAMD4B, RPS12, EIF4G2, NPM1, ZSWIM6, APLP2, YBX1, INTS6, SRRM2, PCBP2, DSCAM, HSPD1, RPL23, BRD2,
RPS3, SMG1, EEF1A1, HNRNPA2B1, ARIH1, DNAJC5, ASPH, PLOD2, SUPT5H, CENPF, RPS17, RPL12, MSN, AKT2, ANKRD11, EEF2, FTL, RPS2, SFPQ, KTN1, B2M, RPL11, RACK1, NUP98, HUWE1,
HSPA8, TRIP12, HNRNPA1, CCDC88A, LUC7L3, TMSB10, PRRC2C, NCOR2, HERC4, PFN1, SON, ABTB2, EIF4G1, RPL35A, RPLP2, CUL3, PITPNC1, ATF6, HDAC9, SMC1A, RPL3, EPAS1, VEGFA, ZNF638, ITGAV,
MBNL1, SATB2, TPM3, HNRNPC, ARRDC3, PPP6R3, HSPA9, RPS19, RRM2, SET, PDLIM5, CTBP2, ACTR3, PUM1, TPI1, RPS8, RPL9, HNRNPU, PICALM, EPC2, RNASE12, RPS18, OGT, NFE2L1, RAB7A

Decreased expression (100):
- HSP90B1 (heat shock protein 90 beta family member 1)
- VIM (vimentin)
- HSPA5 (heat shock protein family A (Hsp70) member 5)
- AHNAK (AHNAK nucleoprotein)
- GAPDH (glyceraldehyde-3-phosphate dehydrogenase)
- PTMA (prothymosin alpha)
- SCD (stearoyl-CoA desaturase)
- AKAP12 (A-kinase anchoring protein 12)
- TM4SF1 (transmembrane 4 L six family member 1)
- SLC35F3 (solute carrier family 35 member F3)
- TMEM123 (transmembrane protein 123)
- KPNB1 (karyopherin subunit beta 1)
- CD44 (CD44 molecule (IN blood group))
- FBL (fibrillarin rRNA 2'-O-methyltransferase)
- ERRFI1 (ERBB receptor feedback inhibitor 1)
- HSPG2 (heparan sulfate proteoglycan 2)
- ACTN4 (actinin alpha 4)
- CAVIN1 (caveolae associated protein 1)
- ACTG1 (actin gamma 1)
- ANXA2 (annexin A2)
- CTSD (cathepsin D)
- SBF2 (SET binding factor 2)
- EEPD1 (endonuclease/exonuclease/phosphatase family domain containing 1)
- SEMA4B (semaphorin 4B)
- AFAP1 (actin filament associated protein 1)
- THSD4 (thrombospondin type 1 domain containing 4)
- FBXO17 (F-box protein 17)
- TANC2 (tetratricopeptide repeat, ankyrin repeat and coiled-coil containing 2)
- ZNF780B (zinc finger protein 780B)
- ITGA2 (integrin subunit alpha 2)
- BIRC6 (baculoviral IAP repeat containing 6)
- DST (dystonin)
- TMEM41B (transmembrane protein 41B)
- S100A6 (S100 calcium binding protein A6)
- MAP4 (microtubule associated protein 4)
- EGFR (epidermal growth factor receptor)
- WASF2 (WASP family member 2)
- CANX (calnexin)
- VDAC1 (voltage dependent anion channel 1)
- ARL6IP1 (ARL6 interacting reticulophagy regulator 1)
- FRMD5 (FERM domain containing 5)
- ANLN (anillin, actin binding protein)
- CD109 (CD109 molecule)
- BMERB1 (bMERB domain containing 1)
- WDR45B (WD repeat domain 45B)
- CDCP1 (CUB domain containing protein 1)
- ZCCHC7 (zinc finger CCHC-type containing 7)
- ODF2L (outer dense fiber of sperm tails 2 like)
- RTN4 (reticulon 4)
- PTTG1IP (PTTG1 interacting protein)
- CALR (calreticulin)
- ATG7 (autophagy related 7)
- ZMYND8 (zinc finger MYND-type containing 8)
- HLA-B (major histocompatibility complex, class I, B)
- SERPINE1 (serpin family E member 1)
- RIN2 (Ras and Rab interactor 2)
- DIAPH2 (diaphanous related formin 2)
- KCNQ5 (potassium voltage-gated channel subfamily Q member 5)
- R3HDM1 (R3H domain containing 1)
- PDIA3 (protein disulfide isomerase family A member 3)
- PGK1 (phosphoglycerate kinase 1)
- EHBP1 (EH domain binding protein 1)
- HM13 (histocompatibility minor 13)
- ANKIB1 (ankyrin repeat and IBR domain containing 1)
- RPS24 (ribosomal protein S24)
- PPARG (peroxisome proliferator activated receptor gamma)
- JPT2 (Jupiter microtubule associated homolog 2)
- TMEM263 (transmembrane protein 263)
- ANTXR2 (ANTXR cell adhesion molecule 2)
- HNRNPK (heterogeneous nuclear ribonucleoprotein K)
- ABLIM1 (actin binding LIM protein 1)
- P4HB (prolyl 4-hydroxylase subunit beta)
- MEF2A (myocyte enhancer factor 2A)
- TUBB (tubulin beta class I)
- CBL (Cbl proto-oncogene)
- ACSL4 (acyl-CoA synthetase long chain family member 4)
- H1-0 (H1.0 linker histone)
- ARHGEF28 (Rho guanine nucleotide exchange factor 28)
- TCF12 (transcription factor 12)
- CARD18 (caspase recruitment domain family member 18)
- ERGIC1 (endoplasmic reticulum-golgi intermediate compartment 1)
- TPT1 (tumor protein, translationally-controlled 1)
- NPEPPS (aminopeptidase puromycin sensitive)
- EIF2AK1 (eukaryotic translation initiation factor 2 alpha kinase 1)
- SLC25A36 (solute carrier family 25 member 36)
- ANKHD1 (ankyrin repeat and KH domain containing 1)
- SLC39A11 (solute carrier family 39 member 11)
- RGS20 (regulator of G protein signaling 20)
- CD47 (CD47 molecule)
- WSB1 (WD repeat and SOCS box containing 1)
- BRWD3 (bromodomain and WD repeat domain containing 3)
- SEC31A (SEC31 homolog A, COPII component)
- PTPN14 (protein tyrosine phosphatase non-receptor type 14)
- GNB1 (G protein subunit beta 1)
- PATJ (PATJ crumbs cell polarity complex component)
- CRYBG1 (crystallin beta-gamma domain containing 1)
- ASAP1 (ArfGAP with SH3 domain, ankyrin repeat and PH domain 1)
- SUPT3H (SPT3 homolog, SAGA and STAGA complex component)
- NT5C2 (5'-nucleotidase, cytosolic II)
- TAF1D (TATA-box binding protein associated factor, RNA polymerase I subunit D)

Set: Fluvoxamine (maleate)_PANC-1
Fluvoxamine (maleate) perturbation in PANC-1 cell line (Tahoe Therapeutics)
